Gene list: Omeprazole_Hs 766T
Species: Homo sapiens
Database: Harmonizome dataset Tahoe Therapeutics Tahoe 100M Perturbation Atlas
Description: Omeprazole perturbation in Hs 766T cell line (Tahoe Therapeutics)
Set type: drug perturbation
Association: gene-drug perturbation associations by differential expression of gene following drug perturbation
Measurement: gene expression by RNA-seq

Increased expression (100):
CD55, LMO7, TIMP3, IL1RAPL1, DPYD, ITGA6, FLNB, PDLIM5, PALM2AKAP2, RASAL2, MSN, KCNMA1, PDE4D, SLC35F3, ALCAM, CD44, LDHA, HERC4, PLS3, MACF1, MYOF, DOCK5, APLP2, RABGAP1L, SULF1,
CDK6, PICALM, JMJD1C, ZC3HAV1, TSC22D1, MYO10, EXT1, SAMD9, ANO1, AKAP13, EMP1, ENO1, MYH9, ADAMTS6, LRRFIP1, MBNL1, PSD3, IFIT2, NDRG1, PODXL, ATP2B4, ASPH, MTSS1, RCOR1, ZSWIM6,
NFATC2, ASAP2, FOXO1, PALLD, DDX60L, DST, AMOTL1, VCL, EZR, HIVEP3, ZEB1, INTS6, UTRN, FN1, MECOM, ANXA1, LAMC1, TGM2, EGFR, RAI14, IQGAP1, NAB1, LAMC2, ASAP1, GRB10,
MBOAT2, BNIP3L, TRIO, TBC1D8, ESYT2, RNF217, MCL1, MPRIP, GBE1, SULF2, EFNA5, DDAH1, ABL2, DGKH, CALB1, F3, TPM3, HMGA2, ITPRID2, FAM107B, ITGA2, RIGI, MAP4K4, HIVEP2, POTEF

Decreased expression (100):
- TMSB10 (thymosin beta 10)
- TPT1 (tumor protein, translationally-controlled 1)
- KIAA1217 (KIAA1217)
- MT2A (metallothionein 2A)
- RPLP2 (ribosomal protein lateral stalk subunit P2)
- ARL6IP1 (ARL6 interacting reticulophagy regulator 1)
- GNAS (GNAS complex locus)
- DHRS3 (dehydrogenase/reductase 3)
- HSPA5 (heat shock protein family A (Hsp70) member 5)
- RPS21 (ribosomal protein S21)
- RPS3 (ribosomal protein S3)
- PTMA (prothymosin alpha)
- RPS19 (ribosomal protein S19)
- OGA (O-GlcNAcase)
- NAMPT (nicotinamide phosphoribosyltransferase)
- RPLP1 (ribosomal protein lateral stalk subunit P1)
- RPS24 (ribosomal protein S24)
- POLR2A (RNA polymerase II subunit A)
- S100A2 (S100 calcium binding protein A2)
- RPL11 (ribosomal protein L11)
- RPL37A (ribosomal protein L37a)
- TAF1D (TATA-box binding protein associated factor, RNA polymerase I subunit D)
- LMNA (lamin A/C)
- TNFRSF10D (TNF receptor superfamily member 10d)
- ANKRD10 (ankyrin repeat domain 10)
- KDM3A (lysine demethylase 3A)
- PNISR (PNN interacting serine and arginine rich protein)
- RPS8 (ribosomal protein S8)
- RPL12 (ribosomal protein L12)
- H1-0 (H1.0 linker histone)
- RPS6 (ribosomal protein S6)
- RPL19 (ribosomal protein L19)
- FSCN1 (fascin actin-bundling protein 1)
- ATP5F1E (ATP synthase F1 subunit epsilon)
- ALDH3A1 (aldehyde dehydrogenase 3 family member A1)
- RPS12 (ribosomal protein S12)
- RPL23 (ribosomal protein L23)
- RPL30 (ribosomal protein L30)
- RPL34 (ribosomal protein L34)
- HLA-B (major histocompatibility complex, class I, B)
- RPL35A (ribosomal protein L35a)
- S100A4 (S100 calcium binding protein A4)
- IER3 (immediate early response 3)
- RPL26 (ribosomal protein L26)
- LUC7L3 (LUC7 like 3 pre-mRNA splicing factor)
- HNRNPH1 (heterogeneous nuclear ribonucleoprotein H1)
- RPS27 (ribosomal protein S27)
- GARS1 (glycyl-tRNA synthetase 1)
- S100A6 (S100 calcium binding protein A6)
- SLC25A37 (solute carrier family 25 member 37)
- RPL37 (ribosomal protein L37)
- SLC38A1 (solute carrier family 38 member 1)
- SEMA4B (semaphorin 4B)
- IFITM3 (interferon induced transmembrane protein 3)
- SCD (stearoyl-CoA desaturase)
- PSMA7 (proteasome 20S subunit alpha 7)
- WSB1 (WD repeat and SOCS box containing 1)
- DLG1 (discs large MAGUK scaffold protein 1)
- RPS29 (ribosomal protein S29)
- RPL36 (ribosomal protein L36)
- PRELID2 (PRELI domain containing 2)
- SQLE (squalene epoxidase)
- CAVIN1 (caveolae associated protein 1)
- ARFGEF2 (ARF guanine nucleotide exchange factor 2)
- RPL35 (ribosomal protein L35)
- EIF1 (eukaryotic translation initiation factor 1)
- RPS27A (ribosomal protein S27a)
- ID1 (inhibitor of DNA binding 1)
- RLF (RLF zinc finger)
- B4GALT5 (beta-1,4-galactosyltransferase 5)
- UQCRB (ubiquinol-cytochrome c reductase binding protein)
- MATR3 (matrin 3)
- SLC5A3 (solute carrier family 5 member 3)
- HYCC2 (hyccin PI4KA lipid kinase complex subunit 2)
- BHLHE40 (basic helix-loop-helix family member e40)
- RPL17-C18orf32 (RPL17-C18orf32 readthrough)
- SLC25A5 (solute carrier family 25 member 5)
- HMGB1 (high mobility group box 1)
- RPL13A (ribosomal protein L13a)
- LIFR (LIF receptor subunit alpha)
- RBM39 (RNA binding motif protein 39)
- SF3B2 (splicing factor 3b subunit 2)
- RB1CC1 (RB1 inducible coiled-coil 1)
- RPL31 (ribosomal protein L31)
- RPS20 (ribosomal protein S20)
- COX4I1 (cytochrome c oxidase subunit 4I1)
- SEC22A (SEC22 homolog A, vesicle trafficking protein)
- ZFR (zinc finger RNA binding protein)
- PDGFB (platelet derived growth factor subunit B)
- RPL18 (ribosomal protein L18)
- RPS16 (ribosomal protein S16)
- NDFIP1 (Nedd4 family interacting protein 1)
- HIP1 (huntingtin interacting protein 1)
- MT1X (metallothionein 1X)
- CEMIP (cell migration inducing hyaluronidase 1)
- BZW2 (basic leucine zipper and W2 domains 2)
- SMAD3 (SMAD family member 3)
- RPS25 (ribosomal protein S25)
- GM2A (ganglioside GM2 activator)
- CNRIP1 (cannabinoid receptor interacting protein 1)
